Set: LJP008 HCC515 24H-PD-0325901-10
Species: Homo sapiens
Database: Enrichr library LINCS L1000 Chem Pert
Set type: genes differentially expressed after treatment with a drug or compound
Resource: https://clue.io/

Up-regulated or higher (119):
SLC6A14, DEPTOR, SEL1L3, CAPN1, HGD, S100A14, CARMIL1, CD9, SFTPB, DAB2, XBP1, TTC39A, MUC1, DYNLRB1, PYCARD, UGDH, SCD, SLC1A1, EAPP, PROM1, C5, S100A10, NUPR1, VAT1, MTSS1,
SC5D, PBXIP1, PPL, TM7SF2, SPTSSA, ARMCX3, CFB, FLRT3, HTATIP2, DEFB1, H2AC6, S100A11, NEBL, SERPINA1, CEBPD, RARRES1, F13A1, SGMS1, BASP1, CD163, CCND2, GRN, SLC35A3, ME1, HMGCS1,
HMOX1, CP, VTCN1, TPP1, SLC34A2, UCP2, SH3YL1, C1QB, LCN2, VSIG4, AAMDC, PDGFC, TACSTD2, GAA, SCARB1, QPRT, ALDOC, DNAJB9, MVP, VAV3, PGGHG, SLPI, LXN, EGFL6, KCNJ16,
GPX3, TRIM29, CAT, KRT5, PIK3R3, PDZK1, GSTA4, MINDY1, PDZK1IP1, NEAT1, MSMO1, C14orf132, IDH1, FOSL2, HCLS1, AMACR, H2BC5, SCNN1A, SPINT1, ARL6IP5, BTG1, PERP, FGA, H1-0, MAN2B1,
NOTCH1, KRT6A, CCL18, BNIP3, ABCG1, EFNA1, CYFIP1, FGG, ARMCX6, CXADR, PRSS23, TSPAN12, DNAJB2, LAMP2, FGB, CAV2, PXDN, FXYD3, JUP

Down-regulated or lower (133):
- SPRY2 (sprouty RTK signaling antagonist 2)
- DUSP6 (dual specificity phosphatase 6)
- MSH2 (mutS homolog 2)
- SOX9 (SRY-box transcription factor 9)
- CDC6 (cell division cycle 6)
- MYC (MYC proto-oncogene, bHLH transcription factor)
- ITM2A (integral membrane protein 2A)
- PDGFRA (platelet derived growth factor receptor alpha)
- SLCO4A1 (solute carrier organic anion transporter family member 4A1)
- SUV39H1 (SUV39H1 histone lysine methyltransferase)
- UNG (uracil DNA glycosylase)
- HSPH1 (heat shock protein family H (Hsp110) member 1)
- PLK1 (polo like kinase 1)
- DHFR (dihydrofolate reductase)
- SLC29A1 (solute carrier family 29 member 1 (Augustine blood group))
- CLC (Charcot-Leyden crystal galectin)
- PHLDA2 (pleckstrin homology like domain family A member 2)
- SYNJ2 (synaptojanin 2)
- FCER1A (Fc epsilon receptor Ia)
- MCM10 (minichromosome maintenance 10 replication initiation factor)
- POLE2 (DNA polymerase epsilon 2, accessory subunit)
- GTSE1 (G2 and S-phase expressed 1)
- DUSP4 (dual specificity phosphatase 4)
- ASF1B (anti-silencing function 1B histone chaperone)
- RANBP1 (RAN binding protein 1)
- EIF4A1 (eukaryotic translation initiation factor 4A1)
- PLN (phospholamban)
- ESPL1 (extra spindle pole bodies like 1, separase)
- NPTX2 (neuronal pentraxin 2)
- TPX2 (TPX2 microtubule nucleation factor)
- MCM3 (minichromosome maintenance complex component 3)
- CENPF (centromere protein F)
- STX1A (syntaxin 1A)
- CDCA4 (cell division cycle associated 4)
- CDC20 (cell division cycle 20)
- MELK (maternal embryonic leucine zipper kinase)
- CHST2 (carbohydrate sulfotransferase 2)
- RFC3 (replication factor C subunit 3)
- PCNA (proliferating cell nuclear antigen)
- SERPINE2 (serpin family E member 2)
- FEN1 (flap structure-specific endonuclease 1)
- HMGB2 (high mobility group box 2)
- OLFM1 (olfactomedin 1)
- GINS2 (GINS complex subunit 2)
- FOSL1 (FOS like 1, AP-1 transcription factor subunit)
- UBE2S (ubiquitin conjugating enzyme E2 S)
- HSPD1 (heat shock protein family D (Hsp60) member 1)
- GINS1 (GINS complex subunit 1)
- CENPU (centromere protein U)
- MYBPC1 (myosin binding protein C1)
- PBK (PDZ binding kinase)
- MCM6 (minichromosome maintenance complex component 6)
- PRPF4 (pre-mRNA splicing tri-snRNP complex factor PRPF4)
- ATAD2 (ATPase family AAA domain containing 2)
- DLGAP5 (DLG associated protein 5)
- FLRT2 (fibronectin leucine rich transmembrane protein 2)
- FANCI (FA complementation group I)
- NT5E (5'-nucleotidase ecto)
- PDLIM5 (PDZ and LIM domain 5)
- CXCL14 (C-X-C motif chemokine ligand 14)
- FOXM1 (forkhead box M1)
- ME2 (malic enzyme 2)
- CDCA8 (cell division cycle associated 8)
- CCNA2 (cyclin A2)
- HOPX (HOP homeobox)
- NOP16 (NOP16 nucleolar protein)
- SERPINA5 (serpin family A member 5)
- CYP1B1 (cytochrome P450 family 1 subfamily B member 1)
- ZWINT (ZW10 interacting kinetochore protein)
- GEM (GTP binding protein overexpressed in skeletal muscle)
- PDLIM3 (PDZ and LIM domain 3)
- RFC4 (replication factor C subunit 4)
- LYPD1 (LY6/PLAUR domain containing 1)
- TRIP13 (thyroid hormone receptor interactor 13)
- HJURP (Holliday junction recognition protein)
- MKI67 (marker of proliferation Ki-67)
- MCM2 (minichromosome maintenance complex component 2)
- FANCG (FA complementation group G)
- PHLDA1 (pleckstrin homology like domain family A member 1)
- RRM1 (ribonucleotide reductase catalytic subunit M1)
- WARS1 (tryptophanyl-tRNA synthetase 1)
- ETV5 (ETS variant transcription factor 5)
- DNAJA3 (DnaJ heat shock protein family (Hsp40) member A3)
- PRIM1 (DNA primase subunit 1)
- FRZB (frizzled related protein)
- DTL (denticleless E3 ubiquitin protein ligase adapter)
- KIF11 (kinesin family member 11)
- AKAP1 (A-kinase anchoring protein 1)
- CHIC2 (cysteine rich hydrophobic domain 2)
- IER3 (immediate early response 3)
- UPP1 (uridine phosphorylase 1)
- EPHA2 (EPH receptor A2)
- ANK2 (ankyrin 2)
- MCM4 (minichromosome maintenance complex component 4)
- EZH2 (enhancer of zeste 2 polycomb repressive complex 2 subunit)
- FGFR3 (fibroblast growth factor receptor 3)
- H2AX (H2A.X variant histone)
- SRM (spermidine synthase)
- CRLF1 (cytokine receptor like factor 1)
- IGF1 (insulin like growth factor 1)
- YKT6 (YKT6 vesicular SNARE protein)
- MCM7 (minichromosome maintenance complex component 7)
- TIMELESS (timeless circadian regulator)
- TOP2A (DNA topoisomerase II alpha)
- CXCL9 (C-X-C motif chemokine ligand 9)
- MTHFD2 (methylenetetrahydrofolate dehydrogenase (NADP+ dependent) 2, methenyltetrahydrofolate cyclohydrolase)
- PLAC8 (placenta associated 8)
- SFRP1 (secreted frizzled related protein 1)
- BUB1 (BUB1 mitotic checkpoint serine/threonine kinase)
- CEP55 (centrosomal protein 55)
- USP1 (ubiquitin specific peptidase 1)
- NDC80 (NDC80 kinetochore complex component)
- CCND1 (cyclin D1)
- SFRP4 (secreted frizzled related protein 4)
- NFIB (nuclear factor I B)
- ASPM (assembly factor for spindle microtubules)
- ENC1 (ectodermal-neural cortex 1)
- HELLS (helicase, lymphoid specific)
- EIF5A (eukaryotic translation initiation factor 5A)
- IFRD2 (interferon related developmental regulator 2)
- IGHM (immunoglobulin heavy constant mu)
- BIRC5 (baculoviral IAP repeat containing 5)
- PPAT (phosphoribosyl pyrophosphate amidotransferase)
- MTHFD1 (methylenetetrahydrofolate dehydrogenase, cyclohydrolase and formyltetrahydrofolate synthetase 1)
- EXO1 (exonuclease 1)
- CDC45 (cell division cycle 45)
- TYMS (thymidylate synthetase)
- TFDP1 (transcription factor Dp-1)
- CSRP1 (cysteine and glycine rich protein 1)
- CXCL11 (C-X-C motif chemokine ligand 11)
- NOLC1 (nucleolar and coiled-body phosphoprotein 1)
- RRM2 (ribonucleotide reductase regulatory subunit M2)
- MYBL1 (MYB proto-oncogene like 1)
